Organism: Homo sapiens
Source: Harmonizome dataset CMAP Signatures of Differentially Expressed Genes for Small Molecules
Set type: small molecule perturbation
Association: gene-small molecule associations by differential expression of gene following small molecule perturbation
Measurement: gene expression by microarray

Increased expression (100):
ABCB4, ADGRL1, ALDH1L1, AQP1, ARNT, ATG10, BIK, BIN1, BTNL3, CABYR, CAMK4, CASZ1, CD1A, CDH4, CFLAR, CHRNA2, CNOT9, CSF2RA, CTNNA2, CYRIA, DENND2B, DLL3, DNAI4, DOCK6, DST,
EGF, EGFR, EML2, ESR1, FABP3, FAM182B, FGFR2, FRMPD1, FUT2, FZR1, GJD2, GNAS, GPR137, GPR161, GPT, GRIK5, HES1, HFE, HLA-DQB2, HR, HRH2, IFT122, IL12RB1, INE1, IQCK,
KCNMB1, KCNN1, KIDINS220, KMT2A, KRT9, LAMP1, LEFTY1, LMTK1, LRRC23, MAPK11, MRPS12, NDE1, NOS2, NOX5, NR6A1, NTM, NYX, P2RY6, PADI2, PKNOX1, PLSCR3, PRDM11, PRDX2, PRKAR2A, PRRG2,
PTPRF, RBMS3, REEP2, RUNX1, SCN10A, SIT1, SLC7A2, SPTBN5, TAPT1, TCP10L3, TM4SF5, TMCC2, TRBC1, TRIM3, TSPAN6, VPS33A, VSNL1, WDR55, WNT16, WTAP, XDH, ZNF205, ZNF276, ZNF446, ZNF862

Decreased expression (99):
- ACADS (acyl-CoA dehydrogenase short chain)
- ACYP1 (acylphosphatase 1)
- ANKRD13C-DT (ANKRD13C divergent transcript)
- APOBR (apolipoprotein B receptor)
- ARSB (arylsulfatase B)
- BTBD18 (BTB domain containing 18)
- C22orf46P (chromosome 22 open reading frame 46, pseudogene)
- C5AR1 (complement C5a receptor 1)
- CCL4 (C-C motif chemokine ligand 4)
- CCRL2 (C-C motif chemokine receptor like 2)
- CD300C (CD300c molecule)
- CHM (CHM Rab escort protein)
- CHMP7 (charged multivesicular body protein 7)
- CLCF1 (cardiotrophin like cytokine factor 1)
- CRELD1 (CRELD disulfide isomerase 1)
- CYP2R1 (cytochrome P450 family 2 subfamily R member 1)
- DDX6 (DEAD-box helicase 6)
- DHX38 (DEAH-box helicase 38)
- DNAJC1 (DnaJ heat shock protein family (Hsp40) member C1)
- DNAL4 (dynein axonemal light chain 4)
- DNM3 (dynamin 3)
- DOCK4 (dedicator of cytokinesis 4)
- DVL1 (dishevelled segment polarity protein 1)
- ELMO3 (engulfment and cell motility 3)
- EXOSC1 (exosome component 1)
- FAM50B (family with sequence similarity 50 member B)
- FHL3 (four and a half LIM domains 3)
- FLCN (folliculin)
- FUT8 (fucosyltransferase 8)
- GJA1 (gap junction protein alpha 1)
- GLCE (glucuronic acid epimerase)
- GMPPA (GDP-mannose pyrophosphorylase A)
- GRAMD1B (GRAM domain containing 1B)
- GTF3C5 (general transcription factor IIIC subunit 5)
- H2AC14 (H2A clustered histone 14)
- HIRA (histone cell cycle regulator)
- IFIT1 (interferon induced protein with tetratricopeptide repeats 1)
- INO80D (INO80 complex subunit D)
- KANSL1L (KAT8 regulatory NSL complex subunit 1 like)
- KIF20A (kinesin family member 20A)
- L2HGDH (L-2-hydroxyglutarate dehydrogenase)
- LRP5 (LDL receptor related protein 5)
- MACO1 (macoilin 1)
- MED9 (mediator complex subunit 9)
- MYL5 (myosin light chain 5)
- MYOZ3 (myozenin 3)
- NAGPA (N-acetylglucosamine-1-phosphodiester alpha-N-acetylglucosaminidase)
- NINJ2 (ninjurin 2)
- NR1D2 (nuclear receptor subfamily 1 group D member 2)
- OR12D2 (olfactory receptor family 12 subfamily D member 2)
- OR7E156P (olfactory receptor family 7 subfamily E member 156 pseudogene)
- OR7E47P (olfactory receptor family 7 subfamily E member 47 pseudogene)
- P2RX5 (purinergic receptor P2X 5)
- PARG (poly(ADP-ribose) glycohydrolase)
- PCYT2 (phosphate cytidylyltransferase 2, ethanolamine)
- PDLIM2 (PDZ and LIM domain 2)
- PECR (peroxisomal trans-2-enoyl-CoA reductase)
- PIK3R2 (phosphoinositide-3-kinase regulatory subunit 2)
- PIN1 (peptidylprolyl cis/trans isomerase, NIMA-interacting 1)
- PNOC (prepronociceptin)
- PPARG (peroxisome proliferator activated receptor gamma)
- PPFIA4 (PPFI scaffold protein A4)
- PRR7 (proline rich 7, synaptic)
- RAC3 (Rac family small GTPase 3)
- RAD54L2 (RAD54 like 2)
- RHBDF2 (rhomboid 5 homolog 2)
- RHOBTB2 (Rho related BTB domain containing 2)
- RHOH (ras homolog family member H)
- RIGI (RNA sensor RIG-I)
- RPS14P3 (ribosomal protein S14 pseudogene 3)
- RPS6KA4 (ribosomal protein S6 kinase A4)
- RTL10 (retrotransposon Gag like 10)
- SH3GL1 (SH3 domain containing GRB2 like 1, endophilin A2)
- SIK1 (salt inducible kinase 1)
- SLC16A4 (solute carrier family 16 member 4)
- SLC25A23 (solute carrier family 25 member 23)
- SNHG20 (small nucleolar RNA host gene 20)
- SPIDR (scaffold protein involved in DNA repair)
- STEEP1 (STING1 ER exit protein 1)
- SV2A (synaptic vesicle glycoprotein 2A)
- TAGLN (transgelin)
- TBC1D19 (TBC1 domain family member 19)
- TMA16 (translation machinery associated 16 homolog)
- TMEM187 (transmembrane protein 187)
- TMEM209 (transmembrane protein 209)
- TRAPPC14 (trafficking protein particle complex subunit 14)
- TRPV6 (transient receptor potential cation channel subfamily V member 6)
- TTC4 (tetratricopeptide repeat domain 4)
- TUBA3C (tubulin alpha 3c)
- UPB1 (beta-ureidopropionase 1)
- ZKSCAN3 (zinc finger with KRAB and SCAN domains 3)
- ZNF219 (zinc finger protein 219)
- ZNF254 (zinc finger protein 254)
- ZNF322P1 (zinc finger protein 322 pseudogene 1)
- ZNF324 (zinc finger protein 324)
- ZNF675 (zinc finger protein 675)
- ZNF749 (zinc finger protein 749)
- ZNF787 (zinc finger protein 787)
- ZSCAN31 (zinc finger and SCAN domain containing 31)

Gene list: palmatine-2138
